Organism: Homo sapiens
Source: Enrichr library LINCS L1000 Chem Pert Consensus Sigs
Set type: genes differentially expressed after treatment with a drug or compound
Resource: https://maayanlab.cloud/sigcom-lincs/#/Download

Up-regulated or higher (248):
AQP4, HOXB2, ENO2, FAM3C, FZD2, CA12, AIM2, TRAPPC3, SPON1, PGGHG, EMP1, POSTN, MYBPC1, MEST, PRAME, HPGDS, SLAMF1, MRPS2, SELENOP, SNAP25, TENM1, CCL4, SFN, TTN, FBN2,
MLLT11, COLEC12, HPGD, PXN, SMYD3, IL2RB, AP5M1, C1QB, GSTA4, PI3, NELL2, UBE3C, TCTA, CCDC86, ASAP3, ARPP19, NXN, KDM5D, STAP1, CA11, SEMA4D, CXCL13, DEPP1, LAIR2, DUSP14,
P4HTM, MET, EZH2, COL3A1, TSKU, SPEN, ADAMTS5, IFI44L, COL5A2, KLHDC10, RPRD2, TCF4, IFITM3, LGALS8, CD14, LRBA, CHST2, MED24, DMAC2, KRT6A, GPM6A, GBP1, RELB, PTN, VPS45,
GPER1, RHOA, GABBR1, CD320, PRR5, COMMD3, SLC2A5, FCER2, FCER1G, DROSHA, ELOVL5, TPSB2, KIFAP3, GCLC, SERPING1, MAPKAPK2, MYO7A, TMEM176B, KRT16, MFAP2, LCP2, ACTN2, HMG20B, PBXIP1, CMTR1,
SPON2, CXCL10, CD2, SLN, SSX1, GFAP, MMP14, ACTB, PTMS, MKNK1, ANOS1, TMEM259, IL32, NEO1, DMPK, TDO2, KRT17, SOX11, ITGB2, NNT, PTGES2, ACADVL, MPPED2, RXRA, MMP11,
AKT1, RASA1, MEX3D, USP18, AHNAK2, NDUFS2, CHI3L1, SNX10, GZMA, ITGAM, LAMA4, HOPX, GRIA2, SLCO2B1, PSMD3, CD163, PLCB3, KIF5B, ALDH3A2, B4GALT3, EGFL6, KLHL41, PLA2G2A, TMEM158, CCNB1,
TGFBI, HOXB6, TAGLN2, LMO4, LIMA1, SNRNP70, SRC, SPRY1, ELP1, BRIX1, GPATCH8, TLK2, CAMK1, VSIG4, DAPK1, GOLM1, TMEM14A, CKM, EIF1AY, VPS72, COL4A5, ATP6V0E2, TNC, TNFSF10, PRC1,
SLC1A3, MEOX2, TGM2, TPSAB1, ACACA, CCL8, CREG1, BIN1, KIF20A, TCAF1, NUPR1, CHRNA1, P3H2, MUC5B, ECI2, MYO10, RALGDS, ALOX5AP, TNNC2, FMOD, FLOT1, ENPP2, CPSF4, MSX1, SFTPB,
ADGRL3, CP, EML3, EMP3, DST, NDRG4, TOP2A, PRF1, PAX6, SETBP1, LGR5, TRIP6, TMSB15A, PCLAF, POLE2, PMF1, NIPBL, PTP4A3, SLC16A1, NT5DC2, VEGFA, RTN1, GPR88, CLDN4, C1QA,
BCHE, IFITM2, PPIC, GJA1, NTS, GNLY, FKBP11, RTN2, F12, EPB41L3, NES, PSMD10, CD151, ARHGEF12, CDK19, XAF1, PDHX, GSAP, FIS1, AHCYL2, PMP22, P2RY14, MCM3

Down-regulated or lower (248):
ABAT, GULP1, CDKN1A, ZFAND1, MARCKS, C7, MAN1A1, TGFA, PLN, IL1R1, GNG11, CRISP3, MT1G, TACSTD2, PHLDA1, MT1HL1, NTRK2, TBC1D9, SORL1, ZBTB16, NPTX2, S100P, CBFB, ATIC, QPRT,
SGK1, TMT1A, ANXA1, NEBL, DHRS2, UGT2B28, RAB29, CIRBP, ALCAM, LCN2, ATRAID, MT1H, OSBPL9, TOB1, ADD3, PELI1, CBR3, TFPI2, IGFBP5, TMEM50B, MSLN, CPNE1, KCNJ15, MFAP3L, CSGALNACT1,
FZD6, ID1, SFRP1, LRRFIP1, PDE2A, ACAT2, PTX3, CPE, GNG5, SPINT2, SERINC5, ZBTB10, NT5E, DNAJB4, KRT23, NUP93, AHCY, MKNK2, ATF3, SLCO3A1, PDE1A, PRKD3, DNAJC6, RRAGD, OAT,
FUBP1, HELLS, CAB39, MPC1, ELF1, FGF13, MMD, DDB2, GREM1, WBP1L, LXN, MSMB, MT1X, GALNT6, LEFTY1, DIAPH2, STAR, DUSP3, DEFB1, AREG, ADGRG6, RASA4, ZNF423, HSPD1, HAT1,
AZIN1, AOX1, PRPS2, CYP4B1, SPARC, CYBA, DLK1, HBB, EBAG9, PSCA, NPY1R, CLC, ADIRF, TFPI, TMEM243, PROM1, FABP4, HHEX, DKK3, MGAM, PLIN2, DCXR, SKAP2, NGRN, MAP1LC3B,
THBS2, CNN1, PIP4K2C, NOLC1, STX7, BICC1, SC5D, EPCAM, DKK1, CPT1A, CCNG1, PEBP1, POLR2K, RIPK2, FBXO21, VPS35, CFD, PLPBP, ALB, PLLP, PPIF, SLC35E3, SGCE, TSPYL5, SARAF,
ZNF721, FOSB, BHLHE41, CSGALNACT2, MPO, CCN2, DHCR24, MCAM, HSPH1, SMS, PPP1R3C, PHKG2, MRPL18, COBLL1, MAL, IRAK3, LY75, ANXA3, TFDP1, MT1F, ASCL1, ACVR1, ZBTB18, FAM107A, DEFA4,
ATP6V0B, SNRPG, COLEC11, SFPQ, ID3, RNASET2, THBD, RPN1, PPP1R16B, MYH11, CD200, TBPL1, RAB21, LYZ, CAMP, SLC38A2, CRABP1, ARL6IP1, CAST, YWHAZ, XPNPEP1, SLC2A10, OLFM4, CCNH, BEX4,
IL6ST, SRPX, DDX21, CXCL12, BCAS2, PTGER2, SCUBE2, HSPA1A, IL7R, AHR, NET1, ASRGL1, G0S2, RASSF2, IFRD2, RGS5, ADAT1, AQP1, RAP2A, ALDOA, THBS1, FHL1, MYH10, SLC39A8, VAT1,
PABPC3, NFU1, SNRPD3, EIF5A, PABPC4, OSBPL11, CMPK1, MBNL1, PDCD4, LMO2, GSTM3, RAP1GAP2, KCNJ16, CDKN1B, MTF2, AKIRIN1, CDH1, ERG, ENPP1, CRISPLD2, FGFR3, YWHAB, HSBP1

Set: L-ergothioneine
